# Structural Classes Activating Foxa1 GSE123619 1

Organism: Homo sapiens
Source: Enrichr library RNAseq Automatic GEO Signatures Human
Set type: genes differentially expressed between conditions of a GEO RNA-seq study

Up-regulated or higher (250):
SPRY1, GLCCI1, PITPNM1, PRKD1, ZNF654, USPL1, SLC43A2, RIPK4, NPAS4, MEIS1, MBNL2, FOS, FAM110B, ZSCAN12P1, CACHD1, CHPF, TLE1, SIK1, ZNF543, ADAMTS5, TIPARP, BAG3, RASSF10, ARHGEF38, EPPK1,
KIAA0513, CHL1, NR4A2, SOCS3, AHR, SLC6A19, RHOF, DDR2, CCN1, GNA14, ANXA2, OSGIN1, GABRB2, GC, SPTSSB, VGLL2, RARA, ADAMTS1, ENC1, RAPGEF2, HELZ2, TMEM135, ODAD3, NWD2, RGS16,
EPC1, MAP3K14, NGFR, AL513122.2, CDC14A, RNF144B, EIF2AK3, TNFRSF11B, SSH2, CH507-42P11.8, SAT1, LAMA3, ACVR1, NEFL, OTX1, C2, RASD1, ASXL3, GLT1D1, TBX2, EGR4, JUNB, GRIK3, ICAM1, WFS1,
PARD6B, HSPA1B, LTA, BCAR1, INPP5A, MAFF, CEMIP, ARL4D, ADM, ZC3H12A, HERPUD1, IRAK2, ERBB4, EGR2, TUBB2B, RNF19B, AC107982.4, RGS5, DOCK10, REPS2, LIPH, GADD45B, MAPK4, FAM184A, HBEGF,
DNAJC27, SLC25A25, CACNB2, PGM2L1, NR4A3, RNF150, LXN, TNFAIP3, SEMA6D, DLX5, IER5, ALDH1A1, SUSD6, SEC24D, ERO1B, ALKBH1, TRIB1, AKAP17A, SIX1, JAKMIP2, PDE5A, WNK3, SERPINH1, GPAT3, RIN1,
CDKN2AIP, TBX15, TGFBR2, MAST4, HSPA7, HTR7, NR4A1, NCAN, TUFT1, BAIAP3, CPEB3, SMAD7, ETS2, CTD-3138B18.4, AGR2, INTS15, GRHL1, TMEM169, RLF, IL10RA, SIRT1, DNMBP, FBXO32, NBEAL1, MAP3K5,
GABRA1, ARHGEF3, GPRC5A, HSPA1A, BASP1, ABCC1, ZDHHC7, P3H2, BAMBI, FOXQ1, EPHA2, RAPGEF5, CITED2, LETM2, JAKMIP1, GZF1, HSPA6, TMPRSS11E, SH3TC1, CSRNP3, DIXDC1, TMEM131L, SPRY2, CEP85L, MAF,
ZNF484, SPRED2, ARRDC3, OSER1, BCAM, GMNC, PWWP3B, PTGER4, NEDD9, GRAMD2B, SGK1, ARC, ZBTB49, JMJD1C, CEMIP2, LPL, PTGS2, DEDD2, DNAJB9, FOXO1, DNAJB4, SH3BP4, CSRNP1, PER1, SRGAP3,
CLSTN2, GPCPD1, RELB, TRPC1, EYA2, MBIP, ANXA1, FAXDC2, TSPAN5, AMBRA1, ZFHX2, HOMER1, PDS5B, FBXW7, QSOX1, NEUROD4, GEM, DUSP6, BIRC3, KDM6A, PLK3, RP1-34B20.4, ZFHX3, DNAJA4, FAT4,
MMD, HSPA1L, USP25, RIGI, DNAJB1, MORC3, ZNF433, SLC7A8, FRMD4B, FLRT2, MLLT3, LUZP2, MAGEL2, FZD7, DLX3, TSC22D2, DLL4, CREB3L1, NUDT12, FHIP1A, USP53, DIPK2A, ZC3H4, LATS2, ZNF627

Down-regulated or lower (250):
MT-ND1, BBS10, ARL6IP1, MANEA, HNRNPM, ALG10B, C6orf47, PTGR3, KIF2C, ACYP1, STMP1, UBQLN2, LSM3, NUP85, RBM15B, NDUFV3, CNIH4, HMGN2, MTCO1P12, CHURC1, DYNLL2, COX20, HNRNPU, MT-CO1, NFATC2IP,
C4orf46, IGIP, MED22, CCDC14, ZNF271P, LIMD1, PABPN1, TMT1A, MDC1, TARDBP, AC011043.1, ZNF207, HMGB3, ZNF789, SMIM10L1, TMEM121B, ZNF770, XRCC2, ZRANB2, PURB, RTL10, ITGB3BP, DDX11, ORMDL1, DEGS1,
IRGQ, GTF2H5, LSM8, NDUFB1, JAGN1, CYCS, C5orf24, MRPS25, ZNF587, FANCL, NUP107, NUSAP1, MT-CO3, PTBP3, CEP78, EMC3-AS1, TAF9, JRK, XTBD1, STMN1, RNFT2, PNN, HNRNPH1, SPATA33, SEM1,
SOCS4, RP11-62J1.3, RIMS3, LYRM2, SYNJ2BP, SNRNP70, CEP152, SULT1A1, ABI2, SRPK1, ZNF552, VCF2, C21orf58, MOGS, RBM8A, FANCD2, ATXN7L3B, POLD3, SOD2, BTF3L4, ERH, LUC7L3, TOP2A, TMEM115, MOSMO,
MTATP6P1, TPX2, NSMCE4A, SPTSSA, SNRNP35, DLEU1, HDGF, TACC3, TLE3, LEPROT, PNRC2, TSPYL1, CIT, ADAM1A, C18orf54, CPSF6, SSX3, SUMO3, ZNF664, PRC1, NSUN5P1, MT-ND4L, ABHD13, EID1, DGCR8,
ARF6, NUCKS1, PTPN18, UBE2G2, SS18L2, DCAF16, ARHGAP11B, GOLGA2P5, BRCA1, MT-ATP8, MT-ND6, ZNF519, CBX7, TPTEP1, TAF15, SH2B1, PIN4, NECTIN1, FAHD1, MTND2P28, IQGAP3, CENPF, SVIP, ASPM, YWHAB,
IPO5P1, RP11-111K18.1, HNRNPAB, WDR6, MRPS21, CDCA3, LLPH, MAP4, MAGEF1, RP11-315D16.2, MRPL50, CHML, DPM1, RBBP4, MT-ND4, ZNF681, SDHC, CES5AP1, DENND1C, FAM156A, KIF12, RABL6, ZNF33A, MTCO3P12, MT-ND5,
MRPS14, ARLN, ATP5IF1, DNAJC22, SRSF6, ATAD5, MPV17L, SLC25A35, BLCAP, DDX42, ENTPD1, H2AZ1, MT-CO2, MPLKIP, MAVS, MKI67, SUGP2, PEX2, H2AZ2, NGRN, ATP5MF, APLN, ARPP19, ZNF726, DYNLT1,
BAG5, TSPYL4, DAZAP2, RHOA, METTL3, SRP9, HNRNPH2, LY6G5B, PYGO2, SNRPD3, OPA3, ESPL1, SYNCRIP, DEK, MT-ATP6, GNB3, FUBP1, MT-ND2, NOPCHAP1, BRK1, KLHL42, ADAR, CEBPZOS, HNRNPA3, MAL2,
HNRNPUL2, RBM12, KIAA1143, LYRM7, DDX5, TLE5, HELLS, KNTC1, EIF4EBP2, ENSA, TROAP, AP3M2, MRPL42, TMEM167A, MT-ND3, MT-CYB, HAUS3, TRMU, CDK1, CBX5, VPS29, CCND1, PLPP6, ARPIN, NEMP1

Study: GSE123619
